# Rnaseq Esrp Regulated Events GSE129540 1

Organism: Homo sapiens
Source: Enrichr library RNAseq Automatic GEO Signatures Human
Set type: genes differentially expressed between conditions of a GEO RNA-seq study

Up-regulated or higher (250):
RGS8 USP54 DCAF6 HMOX1 SDCBP2 NAT1 HERC5 PARP9 GBP3 CCL20 TRGC1 OPTN PMAIP1 LCP1 OVGP1 KCTD10 ASAH1 ARL14 APOL1 PRSS23 PBX3 RHOU TMPRSS11E KRT6C ELF1
ENC1 S100P CTNNA1 PARP12 SEC31A SC5D APOL2 CASP4 CTNND1 TDRD7 THUMPD1 IFNL2 KRT16 IFI6 RORC TNFAIP6 TRIM21 RBFOX2 FBXO38 KRT8 KRT10 EGR1 IGFBP3 C1orf116 ERRFI1
EMP1 ADAMTS1 TRANK1 ZFP36 NREP TTC23 MYBPC1 SP140L KRT6A SPOCK1 CDKN2B TNFSF10 ASB13 RIGI TNFAIP3 DTX3L APOL6 DHRS7 ARHGEF37 SPATS2L IFI16 CXCL10 ADAP1 SAMD9 HPGD
TRIM26 NPTX1 IFNB1 CCL3 APOD ATOSB IFI27 NFKBIZ HERC6 PPP2CB OASL C9orf152 ANKH CXCL11 CXCL8 LAMTOR3 EIF4A2 SCNN1G PTPRM ATP6V1D SAMD9L SLC15A2 ZNFX1 DHX58 MXD1
UBE2G1 ALCAM IFIT1 GLUD1 GBP1 IYD SP110 NOSTRIN ZC3HAV1 BBS4 CYTH1 OAS3 SERINC1 NRBP1 RDH10 NMD3 FOSL2 NEDD9 AFAP1 KCNMA1 PLEKHA4 IRF1 TP53INP2 IDH3G CRY2
CFB GSR PTGER4 ADRB2 PLSCR1 SDCBP IFIT2 ABHD2 DBI IFITM1 SLC25A30 MRPS35 PLAAT4 ATP6V1G1 ARHGAP28 ATOSA CP IFNL4 TPM1 ADPRM CITED2 IFI44 CMPK2 POLK IFNL1
IDH1 CD99L2 IRF7 DDX60 SAMHD1 RSAD2 PTPN21 ITGA1 PGC IFITM3 ENDOD1 SDE2 NMI UBD ACOX3 AHCYL2 MAPRE1 TNF APOL3 SLC45A3 STK38L GTPBP1 B2M UBE3B HELZ2
CHRNA2 TSPAN8 RIT1 PPFIBP1 PPFIBP2 IGF1 ISG15 SHROOM2 C1orf21 SP100 RTL8C PRR15 MLPH DUSP1 OAS2 DUSP16 HSH2D KLHL28 UGT2B28 REEP5 SERPINB7 USP18 TPD52 SELENOP CCL5
GLYATL1 CBLL1 TRIM22 PLS1 UBE2H STEAP4 DDX60L GBP4 GSN NAMPT IFIT3 PARP14 ISG20 RAET1L CCDC141 PPP1R15A PLK2 IFIT5 ADH1C DIPK2A PI3 UBA7 GBP2 JARID2 KDM3A
TMEM127 OAS1 TFF1 DUSP10 EIF2AK2 KLF4 IRF9 IFNL3 COL17A1 STAT1 CAPN8 BIRC3 FHDC1 FAM43A FYRD1 IFIH1 IFI44L SMS BST2 XAF1 ARG1 ZNF812P KRT6B CAP2 SAT1

Down-regulated or lower (250):
SLC35F2, CARS1, HNRNPH1, MOCS2, DDHD1, ZNF25, SLC35F5, ZNF329, GRPEL2, ADM2, MANEA, ARL2BP, SEC23A, TMEM38B, CENPF, ETNK1, GGH, BIRC5, EPRS1, EPHA3, ZNF37A, SLC7A1, GNG12, TBCEL, ARHGEF39,
UBE2S, ZWINT, FUS, YARS1, CDT1, DGKH, GPC6, DNMT3B, MARVELD2, GRTP1, FANCD2, ESRP2, PTPRJ, IFRD2, MAN1A2, IL6R, TROAP, OCLN, TRIB3, SKA2, HMGB3, ZMYM1, CFLAR, CLNS1A, DENND10,
GFPT1, ZNF678, STC2, SNX18, LRP8, NCEH1, ENOPH1, CDCA3, INCENP, ZNF730, CDR2, LPCAT1, CBLN2, NT5DC2, BROX, SPIN1, PSPH, SLC30A6, SUN1, REEP4, UBE2J1, FAABTP, C5orf22, BACH1, MIGA1,
FYTTD1, RCOR1, GNA13, CCT8, KNL1, MPZL2, C18orf54, ZNF146, RCC2, RCC1, SAPCD2, EAF1, MARS1, PRPS2, NDC1, MTHFD1, NFIB, RIPOR2, B4GAT1, CAMLG, MPV17L, GLYR1, ESRP1, PPM1M, ARG2,
INSIG1, AURKA, AMZ2, GNB4, MLEC, WNK3, PIF1, NUMB, TOMM22, SLC38A1, NOC2L, MECP2, CDS2, ARL5A, CALD1, ATF2, M6PR, PECR, BCL2L2, AMFR, FOXM1, POLA2, NIPAL3, SCML1, FLVCR1,
CDKN2D, NCAPD2, CCNE2, ARPC5, PLK1, RAB8B, LRBA, PSAT1, STK40, UBE2V2, GTSE1, TUBA1B, INIP, B4GALT6, FBXO45, LONRF1, ASNS, CBX6, GTF2A1, DEPDC1B, RHOA, TMEM128, TMED8, C5orf15, PRC1,
ZNF605, MEX3A, AJUBA, OAF, MOSPD1, NUDT16L2P, CERS2, PRR11, ZDHHC20, EHMT2, DSTYK, FNDC3B, CMTM4, LMAN1, GAS2L3, MAD2L1, FAM171A1, CTBP1, ZNF728, SLC6A9, CHAC1, ZNF714, TGFBR1, UBE2E3, MTMR6,
ZFYVE9, CARS2, CKS1B, DEPDC1, LRP12, BCL9, ARPP19, FAM234B, TMEM167B, POMK, RP11-313J2.1, TNKS2, RNF38, DENND1B, ATF4, CENPA, DDI2, LARS2, TMEM135, CDC20, DUT, MYBL2, TMOD2, LYSMD3, SLC1A5,
PKN2, STK26, CCNB1, PAPOLA, CASP7, PKMYT1, FANCG, MEAF6, RRM2B, LIG3, PKP4, RACGAP1, ZDHHC2, PCNA, SHC1, NEMP1, CDK19, KAT2B, ZNF37BP, C5orf24, GARS1, PBX1, HSPA13, ADGRG6, PPIP5K2,
HSBP1, NDUFB5, PPP2R2C, SACK1D, SLC7A11, SHMT2, TMEM245, SESN2, MFAP3L, CDIPT, JPH1, SLC30A4, MTHFD2, THAP5, SCD, GAL, CISD1, TAF9B, B4GALNT1, SLC7A5, KLHL15, LBR, ATPSCKMT, ATP11C, SPAG5

Study: GSE129540
